# GSE77108 3 V 7 SAHA HUMAN

Organism: Homo sapiens
Source: Enrichr library RummaGEO DrugPerturbations 2025
Set type: genes differentially expressed after treatment with a drug or compound
Resource: https://rummageo.com/

Up-regulated or higher (423):
RAET1G, KCNS3, TRIM35, PKP2, NPTN, LAYN, IL17RD, P4HA2, SYT7, TSC22D2, SH3GL3, AJUBA, SAXO5, PITPNA, GDE1, ATP6V1G2, FAM120B, EXT1, IFT172, APBA1, FBLN2, HS6ST2, PHF21B, SPOCK1, DUSP9,
ENO2, PPP4R4, GALNT17, OAZ2, KALRN, WNT2B, ACSL1, C1D, DHRS13, USB1, MKRN3, CDC42EP3, CDO1, SMIM29, FRAS1, CHD6, PPM1J, UBASH3B, ZNFX1, DAB2, CDON, SH2D4A, KCNC3, CREG1, PXK,
CHORDC1, SDC4, RAB11FIP1, GALNT10, PLEKHA7, RHPN2, CD9, LPCAT3, TM2D2, AMIGO3, AQP7B, PTPN1, MAFA, NOTCH3, TUB, IGSF3, ANKRD33B, ULBP1, MYRIP, PRSS23, VPS37D, RUNX3, HEBP1, GPRASP1, PLEKHA6,
CDK20, SFRP1, NRG1, CADM3, ZG16B, PRG2, FAM167A, ARHGAP35, VDR, DYNC2I1, ENTREP2, MCF2L, S1PR3, ST3GAL5, RNASET2, SAMD4A, HEG1, EIF2AK4, SRXN1, PTK2B, MNX1, SEC14L2, PTPN3, NEDD4L, LMAN2L,
PODXL, ADAMTS15, CCN2, CCNB3, DLX3, FGF11, HYKK, ALAD, GSDMB, KREMEN1, VCL, ITM2C, SGK1, CA12, NATD1, CALCOCO1, NUAK1, TMEM100, H1-0, HPCAL4, DOP1B, DHCR24, SIX1, TGFA, ANKRD1,
TXNIP, FUCA1, TANC2, MAP7D3, EEF1A2, PDE4DIP, DDX24, LRRC20, NR3C2, LARGE1, VCAN, PPP1R3C, DENND2C, NDRG4, BDNF, DNM1, GSTM4, PID1, POGLUT2, EFNB3, KLHL36, THBS2, PKHD1L1, GARNL3, ADRB2,
FN1, CILP2, PITRM1, CYP2R1, NXPH4, RND2, LMO7, QDPR, DUSP5, ARHGAP26, TIMP2, CPA4, NRXN3, DAW1, CDH11, CDKN2B, UBE2QL1, YIPF1, TMEM106C, C1orf115, CSRP2, IQCN, LIPG, GFPT2, SLC1A1,
NDN, IGF1R, BTN2A2, UNC5B, ORMDL3, RECK, IMPA2, BEX2, ABAT, CBX6, NKD2, MAPK15, EPAS1, FBH1, BRINP1, DNAJC1, YLPM1, TGFB2, CDYL, C3, PGAM2, ALDOC, GAREM1, ADGRL1, CD53,
ZHX3, PSG4, OCA2, PAQR5, KIRREL2, SULT4A1, PAPSS2, SORT1, TUFT1, GPAT3, SEPTIN6, HDAC3, ALDH6A1, ARMH4, GALNT2, CFH, ITM2A, CHEK2, TSPAN33, GVQW3, CCDC184, KCNN3, GM2A, SLIT3, CRYL1,
RGPD1, PODXL2, SBK1, NOMO1, GRHL1, GPHN, NTF3, TNNI3, MANBA, MAGEL2, TNNT1, CD70, GMPR, GRK3, CNN3, TBC1D2B, ABLIM3, WNT11, GLI2, SHC3, AKR1B1, C1orf21, PTX3, TSPAN7, HOXA1,
ATG101, CSPG5, LRRC3, GPRC5A, FARP2, CGN, TSPYL4, TRNP1, TCN2, EML6, ATP6V0A1, MEST, NPC2, NALF1, SORBS1, FHIP1A, RRAS2, NEDD9, MAPK8IP1, ANK3, BICC1, COL4A6, DTX4, ZNF185, IFI30,
COL23A1, CDH2, APLP1, SHROOM2, DIRAS1, MSN, NUDT6, TMEM35A, ERAP2, SFTPA2, IGFBP3, ISCA2, KIAA0319L, PCDH10, ATP7B, PRELP, PCDH7, AMOTL1, CXCL16, NSG1, ADGRB2, PGPEP1, MAPRE3, VWA5B2, MICB,
ATP1A4, RRP8, SHROOM3, NOS1AP, MICA, MAGED4, SSBP2, SEMA4F, MLF1, PHLPP1, PRKG2, RRAGA, TMEM86A, SPRY2, MRAS, RNFT2, FTO, NDRG1, CLTCL1, NFE2L3, SLIT2, TCF20, LMCD1, RNF150, NRG2,
VLDLR, RAB6B, EID3, CNNM2, IGF2R, TNS1, SSTR1, APP, JAG1, NANOS1, FOXJ2, DIP2C, GRB14, GPC4, PALLD, PTPRH, ASAP3, DLC1, MOB3B, SRPX2, BACE1, TLN2, RGS9BP, GDF11, SUN1,
NDNF, C1orf226, SATB2, PPP3CA, GLIPR2, EPOP, MITF, HBEGF, EPHB6, BCOR, MPZ, PSTPIP2, TLX1, COL4A5, SLC41A1, CARMIL1, GRIP2, CLSTN3, RTL5, ANTXR1, ZNF558, LAMB3, FAM131B, ALDH1A3, LRRN1,
ATP2A3, CYTH3, PCYOX1L, PAIP2B, ARHGEF26, MYO18B, EXOC6B, SLC6A15, BCL6, RTL10, LMOD1, ENTPD2, DUSP10, TRAPPC4, COL8A1, CLCN4, DKK3, GGCX, PDLIM1, WDR31, SYBU, AMOT, CYP2U1, CLMN, B4GALT1,
BNC1, SLC38A1, SERPINE2, CLDN1, CRIM1, DNM3, METTL27, NOTCH2, TMEM38A, FBN2, GLG1, FILIP1L, KLF9, FAM53C, IRS1, TJP2, RAB37, INSR, EZR, MYOZ2, ARMC9, CYFIP2, SLC16A2

Down-regulated or lower (577):
ABCA6 ABCA9 ACKR4 ACSS1 ADA2 ADAMTS1 ADAMTS18 ADGRF5 ADI1 AFAP1L1 AGAP9 AIF1L AIMP2 AKAP8 ALPK3 ANAPC15 ANAPC7 ANGPT2 ANK1 ANKRD44 ANLN ANXA3 APLN APOB APOBEC3C
APOC1 APOL1 APOL2 APOL6 ARHGAP19 ARHGAP25 ARHGAP27 ARHGAP31 ARHGEF15 ARID1B ARL2BP ARSD ASF1B ASPM ATAD5 ATF5 ATIC AURKA AVEN BCL2L13 BCL6B BDKRB2 BHLHE40 BIRC5 BMP5
BMX BNC2 BRCA1 BRD8 BRD9 BRPF3 BTG2 BTN3A3 BUB1 BUB1B C1orf54 C1QTNF5 C1QTNF6 C2CD2 C6orf141 CALML4 CARD6 CASP7 CASP8 CAVIN3 CC2D2A CCDC149 CCDC190 CCDC71L CCDC80
CCL2 CCL28 CCNA1 CCNA2 CCNB1 CCNB2 CCND1 CCNF CCT5 CCZ1B CD109 CD34 CD93 CDC20 CDC25A CDC25C CDC45 CDC6 CDCA2 CDCA5 CDCA7 CDCA8 CDK1 CDK2AP1 CENPA
CENPH CENPN CENPO CENPU CEP55 CFI CHAF1A CHD3 CHN1 CHST15 CHURC1-FNTB CIP2A CISD2 CKAP2L CKS1B CLEC14A CLEC1A CLSPN CNRIP1 CNTNAP3 COL1A2 COL3A1 COLEC12 COLGALT1 COPS3
CPNE8 CPSF6 CRACDL CRY1 CRYBG1 CSMD1 CTHRC1 CTPS1 CTPS2 CTSC CTSK CUBN CXCL12 CXCL6 CXCR4 CYTH2 CYTL1 CYYR1 CZIB DAPK1 DCAF12L1 DCTD DDIAS DDX11 DDX39B
DDX3Y DEPDC1 DEPP1 DHDDS DHFR DHRS9 DHX34 DIPK2A DIPK2B DKC1 DLGAP5 DMTN DNAJC9 DNMT3A DOCK10 DPP3 DPYSL3 DTD1 DTL DUSP11 DYSF EFNA1 EFNB2 EIF1 EIF1AY
EIF4A1 EIF4G2 EIF5 ELMO1 EMCN EMILIN1 ENC1 EPC1 EPHA4 ERMAP ESPL1 EXO1 EZH2 FABP4 FABP5 FAM111B FAM124B FAM78A FAM89A FANCD2 FANCI FAR2 FBXL13 FBXO5 FEN1
FERMT3 FLRT2 FMNL3 FOXM1 FREM3 FRMD4A FRMD5 FUCA2 GABPB1 GAL3ST4 GASK1B GBP1 GDF6 GIMAP2 GIMAP6 GIMAP7 GIMAP8 GINS2 GINS4 GIPC2 GJA4 GNA14 GNG11 GPATCH4 GPR146
GPR161 GPR173 GRAPL GRIK5 GSTM1 GTF2I GTF3C6 GTSE1 H2AZ1 HAUS8 HCLS1 HDGF HDGFL3 HERC6 HFE HIP1 HJURP HLA-DRB1 HLA-DRB3 HMGB2 HMGN2 HNRNPAB HNRNPF HNRNPM HOXB3
HSD3B7 HTR1B IFI16 IL15 IL33 IL6 INO80 INPP5D IQGAP3 ITGA6 ITPKB JADE2 JCAD KCNH8 KDM5D KEAP1 KHNYN KIAA0040 KIF11 KIF15 KIF18B KIF20A KIF23 KIF2C KIF4A
KIFC1 KLHL6 KLRG1 KNL1 KNSTRN KPNA2 KPNB1 KRABD2 LAMC2 LANCL2 LAP3 LCK LDB2 LMNB1 LMO2 LRR1 LRRC17 LRRC8D MAFF MALL MAMDC2 MAP2K6 MAST4 MCM10 MCM4
MCM7 MCUB MELK METTL3 MGP MINDY4 MKI67 MLIP MLKL MLLT11 MMP1 MMP10 MOV10L1 MPDU1 MPP4 MRC1 MRPL15 MRTO4 MSANTD3 MSL1 MSL3 MTHFD1L MTHFD2 MUSK MYBL2
MYD88 MYO15B MYO1B MYO5C MYOF N4BP3 NCAPD3 NCAPG NCAPG2 NCAPH NDC80 NDUFA9 NDUFAF1 NEK2 NFKB1 NHEJ1 NHSL2 NIBAN1 NIPAL2 NIPSNAP2 NLRC5 NMI NNMT NOD1 NOMO3
NOTCH4 NPIPA2 NRDE2 NRP1 NRP2 NSD2 NSMAF NUBP2 NUDT15 NUF2 NUP107 NUP85 NUSAP1 OAS2 OIP5 OR2A7 PALD1 PARP12 PARP4 PARP9 PARVA PCDHGB5 PCNA PDCD1LG2 PDCL3
PECAM1 PHACTR1 PHETA2 PHF11 PHF19 PHGDH PIK3C2B PITRM1 PKD1L1 PKP4 PLA2G4C PLCB2 PLK1 PLK4 PMCH PMF1-BGLAP PNMA1 POLDIP3 POLE3 POLR3D POLR3K PPCS PPM1F PPP1R16B PRC1
PRDM10 PRDM15 PRDM5 PRDX3 PRMT2 PRR11 PSMB8 PSMC3IP PSMC5 PTCHD4 PTGIS PTGS1 PTPN2 PTPN9 PTPRE RAB15 RACGAP1 RAD51 RAD54L RAMP2 RAN RAPGEF4 RASA3 RASGRF2 RASGRP3
RASSF2 RBM19 RBM23 RBM3 RBM5 RBM8A RCBTB2 RCC1L RCC2 RELN RFC2 RFC3 RFC4 RGCC RHOJ RIPK1 RMI2 RNPEP ROBO1 ROBO4 RPL9 RPP40 RPS4Y1 RRM2 SACK1D
SAMD9L SDCBP2 SEC14L3 SELENOP SELL SEMA3A SEMA3G SEPHS1 SERPINH1 SETMAR SF3B3 SFXN1 SFXN5 SGCE SHCBP1 SKA1 SKA3 SLC16A4 SLC25A13 SLC35F2 SLC38A5 SLCO2A1 SLTM SMAD1 SMARCC1
SMIM10L1 SMYD2 SMYD5 SPAG5 SPAG7 SPATA18 SPATA22 SPC24 SPHK1 SPSB1 SPTBN5 SRSF6 SRSF7 STAP2 STAT6 STIL STK32B STMN1 SUSD5 SUV39H1 SVIL TACC3 TACSTD2 TAL1 TCF19
TEAD2 TFRC TGFBRAP1 TIMELESS TK1 TLCD3A TLR3 TM4SF18 TMCC3 TMEM106A TMEM217 TMEM237 TMEM268 TMPRSS4 TNFRSF10A TNFRSF10D TNFSF10 TNFSF15 TNFSF4 TOE1 TOP2A TOR1A TOX TP53 TP53I3
TPX2 TRIM22 TRIM5 TRIP13 TROAP TRPV2 TSPAN18 TTK TUBA1B TUBA1C TUBGCP3 TXNDC15 TYMS UBE2C UBE2Z UBXN8 UHRF1 UQCC1 USHBP1 USP18 USP9Y UTY UVRAG VAMP8 VASH1
VEPH1 VGLL4 VMA12 VPS33A VPS35L VPS52 VRK2 WASF2 WDR6 WNT9A XBP1 XG XRCC2 ZBTB2 ZDHHC4 ZFHX4 ZFY ZIC1 ZIC4 ZNF367 ZNF521 ZNF532 ZNF618 ZNF738 ZNF846
ZNF888 ZWINT

Study: GSE77108
